PRDM1
Homo sapiens, Harmonizome dataset CM4AI KOLF21J CRISPRi Gene Perturbation Atlas

PR domain containing 1, with ZNF domain. This gene encodes a protein that acts as a repressor of beta-interferon gene expression. The protein binds specifically to the PRDI (positive regulatory domain I element) of the beta-IFN gene promoter. Transcription of this gene increases upon virus induction. Two alternatively spliced transcript variants that encode different isoforms have been reported. [provided by RefSeq, Jul 2008] (NCBI Entrez Gene Database, 639)

Set type: gene perturbation
Association: gene-gene perturbation associations by differential expression of gene A following perturbation of gene B
Measurement: gene expression by RNA-seq

Increased expression (225):
HRH4, SLC22A13, BRK1, ASB10, RSPO1, GRIA2, TNIP3, TRIM74, RFPL2, BRINP3, HBA1, GSTM5, FGF21, NR1H4, WDR87, ROBO4, PRICKLE4, UGT1A8, PCDHB8, DGAT2L6, UMOD, PTGFR, GCKR, GNAT2, OVCH1,
SP6, LDHC, STAP1, FGF9, BTBD16, NPR3, RBP4, ZC2HC1B, CLEC14A, ATOH1, GMFG, SPP2, RGPD4, KCNE2, LGI1, LONRF2, GNRHR, MUC20, TBATA, CD34, EPCIP, PLAAT4, NFIX, ALDOB, UNC93A,
ROPN1L, VN1R2, FFAR1, ELOVL3, SRGN, AJM1, RNF227, LNC-LBCS, CIMIP3, PRRT1B, NICOL1, TMEM238L, CALHM4, ACP4, GARIN6, MPIG6B, TBC1D3B, ABCC11, ADRB1, TLR6, MSX2, PTPRC, PTPRQ, OASL, ACTL10,
LIPK, TAS2R31, SLC22A14, ESR1, KCNT1, ASB4, CLEC6A, MLANA, HNF1B, HCFC2, PABPC1L2A, VCX3A, NR0B1, CLDN22, CFHR3, CLEC2B, FCN1, BTNL2, CYP1A2, LCN1, HPX, AKNAD1, SLC6A13, PAGE4, CCDC27,
NXNL1, PHLDA1, ERICH4, FCN3, SH2D4B, KRT16, ESAM, ZP1, PMP2, STAB1, APOF, C2CD4B, HSF4, MYLK2, TSPAN19, GPR150, KCNA7, ESPNL, PLA2G5, MZB1, PHOX2A, CSF1R, SLC38A3, NT5C1A, C20orf144,
IGF1, FAM135B, ZNF596, HLA-DQA1, PTPN20, BSPH1, SLC17A8, ART1, IL12A, CIB3, POU3F2, PAGE2B, CARNS1, CMPK2, MMP3, ADAM20, DEFB134, IFNE, PRAP1, DUOXA1, TEX36, FCAR, ACKR2, PSORS1C1, CALML6,
KIF4B, ZNF676, GPD1, DNAJC22, ASCL5, ASCL2, GPRC5D, GPR179, MTARC1, ATG2A, HPCAL4, MOCS1, HPSE2, SMC6, KLF12, MTARC2, MID1IP1, ATXN7L3B, FCSK, SALL3, HENMT1, FASTK, SMIM26, IKZF3, RBL1,
CRIP2, BNIP3, CHRNA10, RPL13, CCER2, FAM131A, RHOT2, OLFML2B, MT1F, LIFR, FCRL5, ECM1, MED7, PDE10A, PPIA, EFL1, GPRIN1, NUDT13, PHF6, ONECUT2, SLC4A4, HCCS, UTP20, SLC9D1, KLHL24,
CCDC92B, BLOC1S4, EEF1E1, ZNF598, THSD1, MTTP, DCDC2, TMEM177, POLD3, NECTIN2, ZNF682, XAB2, GLMN, CD1D, CCDC171, DIS3, ARMC7, UBA1, ERAP1, INF2, ZYX, GANC, SPTAN1, NHERF2, OTUD7B

Decreased expression (124):
FYTTD1 UBXN2B RGPD6 C16orf54 ABHD4 SVEP1 LHX6 ENPP4 CDHR2 TMT1B PPP1R13B TTC22 EGFLAM FOXI3 RAB1A SUSD2 GJB3 C11orf87 HIGD1B TP53INP2 PDE7B CIITA NPIPA8 S100A2 PRODH
LRTM3 RXFP1 OTOA CLDN16 AANAT CNTN5 FAM240C FAM131C TIMD4 IL1R1 GLIPR1L2 NPIPB9 CXCL14 CLDN5 MISP3 STRIT1 GSDMA UBOX5 CMTM2 A1CF POU5F2 SLA2 NMBR MED30 EXTL1
IP6K3 MAMLD1 WNK4 MUC19 MS4A12 CD200R1 SPATA9 ZNF358 ZNF347 BLTP2 KIF2A CDH23 OCA2 SLC44A2 TEF PKP3 EVI5 KLHL10 NRDC IL17D SCARF1 GSDME GATD1 ISG20 CCDC122
KIAA1143 USP33 IER3 GPR27 NALF1 ZNF283 ST8SIA6 NPTX1 PASK MFHAS1 TK1 APIP LRRC69 PDE3B CNTNAP2 BTBD17 SMAD2 MRAP2 FKTN LUZP2 PPP1R8 HMBOX1 CENPP STIL DTX3L
SDF2 RCN3 BBS12 VCF2 CYP3A7 SLC17A6 TMED9 SFT2D2 SLC5A1 SLC35D3 ZNF571 IDUA CCDC74B NCOA1 RBBP8 SLC9A9 SAMD8 SPATA12 ZBTB20 PLCL1 MKNK2 PRPF4 ERBIN PPARA
